# CPC006 PC3 24H-BRD-K31342827-12.12

Organism: Homo sapiens
Source: Enrichr library LINCS L1000 Chem Pert
Set type: genes differentially expressed after treatment with a drug or compound
Resource: https://clue.io/

Up-regulated or higher (19):
ASS1 ATP2A3 BMP3 CDK4 CLTA DNAH3 EPRS1 FN1 ITFG1 ITGA4 ITGAE MAN2B1 NHLRC2 NOTCH1 PRKAR1A SHC1 SNCA SPAG7 TFAP2A

Down-regulated or lower (36):
PRY, SYNGR3, HSPB1, PPFIBP2, PEA15, ASIC2, PLSCR2, SLC5A6, FERMT2, CARD10, AURKA, AKT1, AASS, RFC2, GPR161, CHRNG, MIA2, CCND1, ACSBG1, PPIA, RASGRF1, RAP1GAP, CEP72, BIRC2, KHDRBS3,
COCH, TRIM2, GRN, NRG1, TRAPPC6A, BIRC3, KAT7, UGDH, CDKN2D, ACSF2, KIFBP
